Compound: napelline
Species: Homo sapiens
Database: DSigDB
Evidence: expression signature from Connectivity Map microarrays

Down in HL60 cells (10):
DDX3X EEF1E1 ETNK1 ITPR1 MIR612 NEAT1 NXT2 PREPL SPOP TFEC

Up in HL60 cells (4):
IL1RN, TFAP2A, RPS11, CPN2

Down in MCF7 cells (3):
TRMT2B, ZNF652, GNL3L

Up in PC3 cells (3):
- ATM (ATM serine/threonine kinase)
- GNL3L (G protein nucleolar 3 like)
- ZNF652 (zinc finger protein 652)
